Organism: Rattus norvegicus
Source: Enrichr library DrugMatrix
Set type: genes differentially expressed in rat or human cells and tissues after a compound
Resource: https://ntp.niehs.nih.gov/drugmatrix/

Up-regulated or higher (259):
Scn4a, Tagln, Kdelr1, Pcsk7, Pklr, Hal, Txndc15, Khk, Gnb1, P4hb, Rai14, Adora3, Rab3a, Id3, Hspa8, Slc35f5, Tpm1, Ngdn, Htra1, Gnpat, Pcsk6, Golga4, Banf1, Casq1, Smpd1,
Pcmtd2, Hcfc1r1, Dhrs7c, Gda, Nptxr, Dstn, Acacb, Slc12a7, Ppm1b, Pecr, Kmt2e, Cd36, Mtus1, Dennd5a, Casq2, Zfp410, Scoc, Psma1, Glod5, Herpud1, Gnao1, Dctn5, Hrg, Cox7b, Arf5,
Cryab, Cops4, Kcnt1, Gatad2b, Inhbe, Plekha6, Mcee, Cep19, Ubr5, Selenop, Alas1, Cd63, Vdac2, Ywhag, Ibsp, Clic2, Hnrnpf, Fabp4, Ran, Chst10, Ube2b, Rbbp7, Clu, Sox18, Gdi2,
Slpi, Gldc, Eif4a1, Hrc, Ncoa3, Ube2g1, Myh9, Alox15, Got2, Pdk1, Psmb7, Isg20l1, Psmc1, Idh3a, Hnrnpk, Papss1, Acta2, Eln, Myo1b, Pgk1, Mybpc3, Srsf5, Col6a3, Gfm1, Myh11,
Ndufaf8, Cnn3, Plec, Col4a5, Ltbp4, Slc6a8, Dusp2, Hadh, Larp7, Slc2a4, Asxl1, Rin2, Lamb1, Chkb, Tnni3, Hadhb, Bola3, Idh3g, Pmp22, Trak2, Tacr1, Vps51, Nploc4, Brox, Fam76a,
Tmem14c, Tor1aip1, Suclg1, Csrp1, Popdc2, Sorbs1, Smad5, Copb2, Faap24, Mrps16, S100a4, Tns1, Ivd, Baat, Slc38a2, Arl6ip5, Pccb, Hnrnpa1, Alas2, Usp2, Dock9, Sdhb, Postn, Dapk1, Akt2,
Fhl2, Adgre5, Rufy1, Tsc22d1, Hspa5, Mrps5, Itgb1, Anxa2, Gypc, Rere, Mgat3, Txnip, Rab5if, Tmcc2, Copa, Ndrg4, Cavin1, Mpc1, Atp5f1c, Strn4, Cd74, Stard7, Neurl2, Hand1, Selenof,
Prph, Lmod2, Phldb1, Araf, Map2k5, Atp5mc3, LOC690109, Ppp1cb, Src, Kmt2b, Isca1, Maf1, Canx, Gpx3, Ubr4, Inpp5a, Mag, Cpt2, Kcna2, Acsl1, Gadd45a, Hspb8, Sert1, Clcn1, Sdcbp,
LOC120102456, Spink8, Ywhah, Tpm4, Egln3, Tpcn1, Ldb3, Slc25a20, Ipo13, Ppp1ca, Lage3, Sars1, Fhl1, Ppm1f, Wnk1, Bcas2, Bckdk, Vipr1, Pabir1, Plat, Ppp2ca, Pdp1, Marchf6, Bag3, Pln,
Ptgis, Actn2, Dus1l, Mrpl16, Capn15, Perp, Cyp1b1, Schip1, Acads, Ppp4r3a, Tubb5, Akt1, Dohh, Plekha1, Asah1, Cpt1a, Tceal8, Cpt1b, Med1, Rac1, Bhlhe41, Sorbs2, Hmga2, Hipk1, Mmp2,
Csde1, Hk1, Nlgn2, Arf4, Ghdc, Ptp4a3, Bsg, Lamb2, Cdc5l

Down-regulated or lower (341):
Abca1, Acaa2, Acadl, Acly, Acp2, Acta1, Add3, Adprhl1, Agl, Agrn, Ak3, Anapc2, Anapc5, Ankmy2, Ankrd10, Anp32e, Ap2m1, Apoo, Arhgap21, Arl2bp, Asb8, Atp1b1, Atp5f1a, Atp5mc1, Atp5mc2,
Atp5mf, Atp5pb, Atp5po, Babam1, Babam2, Bckdhb, Bmal1, Bola1, Bpgm, Bpnt1, Bri3, Btbd1, Bzw2, C1h11orf58, C1qbp, Calm2, Calm3, Cav1, Cavin2, Cavin3, Ccdc141, Cdc42, Cdk19, Chchd3, Churc1,
Cisd1, Cisd3, Ckap5, Ckm, Clns1a, Clpx, Commd9, Cops9, Coq10a, Coq3, Coq7, Cox14, Cox17, Cox18, Cox5a, Cox6a2, Cox7a2l, Cox8b, Cpne3, Cr1l, Crat, Csrp3, Ctsh, Cuta, Cx3cl1,
Cyb5b, Cycs, Dcn, Dcxr, Ddit4l, Ddx6, Dlat, Dlc1, Dnajc15, Doc2g, Dpagt1, Dph3, Dusp11, Dync1li2, Dynll1, Eef1b2, Eef1g, Egln1, Ehd1, Eif3g, Eif3h, Ephx2, Esd, Fads3, Fam149b1,
Fam98a, Fbxw5, Fem1b, Fh, Fkrp, Fmc1, Fth1, G0s2, Gadd45gip1, Gapvd1, Gclm, Gipc2, Gja1, Gnat3, Gpc1, Grpel1, Gstm5, Gstp1, Hltf, Hmgn3, Hnrnpm, Hspb6, Hspe1, Htra3, Idi1,
Immt, Itga7, Itgb1bp2, Itm2c, Itpa, Jam2, Kansl2, Kat2b, Kgd4, Klhl41, Ldha, Ldhb, Lmcd1, LOC312678, LOC685548, LOC686139, Lrpprc, Lrrc4b, Lrrfip1, Ltap1, Luc7l2, Lypla2, Macrod1, Manf, Mcrip2,
Mdh1, Mdh2, Med25, Mef2a, Mfap5, Micos10, Mims1, Mmp14, Mrfap1, Mrpl17, Mrpl18, Mrpl27, Mrpl28, Mrpl4, Mrpl42, Mrpl45, Mrps18b, Mrps30, Msl2, Mtarc2, Mxd4, Mylk3, Nap1l4, Ndufa10l1, Ndufa3,
Ndufa5, Ndufb10, Ndufb11, Ndufb5, Ndufb7, Ndufb8, Ndufs2, Ndufs7, Ndufv2, Nek7, Nit1, Nme2, Nnt, Nomo1, Npc2, Ntmt1, Numa1, Obscn, Osbp, Osbpl9, Ostf1, Otud4, Pacc1, Palm2akap2, Pde2a,
Pdlim1, Pgam1, Pgap2, Phb2, Phlda1, Pkdcc, Pkp2, Plaat3, Pnpt1, Pnrc1, Pnrc2, Poglut3, Polr2f, Ppa1, Ppp1r14c, Ppp1r3c, Ppp3ca, Prdx2, Psma2, Psma4, Psma5, Psma6, Psmb3, Psmc2, Psme1,
Psme2, Psmg1, Ptcd3, Ptpn11, Pttg1ip, Pxmp4, Qki, Rab11a, Rab11b, Rab29, Rack1, Rangrf, Rbm39, Rbpms, Rbpms2, RGD1561181, RGD1564906, RGD1565157, Rheb, Rnasek, Rpl10, Rpl10a, Rpl12, Rpl21, Rpl23,
Rpl32, Rpl39, Rpl6, Rps10, Rps11, Rps17, Rps19, Rps20, Rps3a, Rps6, Rps8, Rrad, Rsl1d1, Rtl8a, Rtn1, S100a16, Sae1, Scn7a, Sdhd, Selenoh, Selenoi, Selenow, Sf3b2, Sgcb, Sh3bgr,
Slc16a1, Slc22a18, Slc25a3, Slc25a4, Slc4a1ap, Snrnp27, Snrpel1, Snw1, Snx5, Sod1, Sparc, Sparcl1, Spcs3, Sptbn1, St3gal6, Stmn1, Sub1, Sumo3, Swi5, Tbca, Tcea3, Tceal9, Tcp1, Thoc5, Timm17a,
Timm21, Timm23, Tjp1, Tle5, Tmed7, Tmed9, Tmem11, Tmem126a, Tmem134, Tmem254, Tmem256, Tmem50a, Tppp3, Tpt1, Trappc2, Trappc2l, Trnt1, Tspan12, Ttn, Ttyh3, Tubb4b, Txn1, Txndc12, Ugp2, Uqcrh,
Urod, Usp28, Vamp5, Vdac3, Vegfb, Vim, Wdr1, Wdr13, Wdr77, Xirp1, Xpo7, Zeb1, Zfand6, Zfp330, Zfp36l1, Zfx

Gene set: Doxazosin-5 mg/kg in Water-Rat-Heart-1d
